Organism: Homo sapiens
Source: Enrichr library RNAseq Automatic GEO Signatures Human
Set type: genes differentially expressed between conditions of a GEO RNA-seq study

Up-regulated or higher (250):
HBP1, COL6A3, NELL2, ZNF331, DCHS1, ANKRD44, CSRNP1, HLA-A, TRAV21, MYADM, RCAN3, TP53INP2, ITM2A, CLEC2D, APBB1, ZMAT1, TSPYL2, SGTB, BMAL1, DYRK2, EEIG1, NR1D2, HECA, TRAV2, MCL1,
TNFRSF25, ARMH1, CYTIP, RP11-317F20.2, ATOSA, RASGEF1B, NLRP1, FOXP1, TRAV8-4, PPP1R2, SENP7, EGR3, PIK3IP1, TNIP3, FOXO1, OTUD1, DHRS3, DSTYK, PAG1, RNASET2, IFI44L, FAM117B, LAYN, TRAC, RP11-705C15.2,
NBEA, CAMK4, KDM7A, RNF125, ASIC1, NR4A2, ABTB3, PDCD4, PPM1M, TENT4B, RGPD5, ACSL1, IL6ST, ZC3H12D, LMBR1L, HLA-E, CCR7, LTBP4, STAT1, TSC22D3, FRAT1, NRIP1, PRMT8, LBH, VAMP2,
LAPTM5, CDYL2, RNF19A, SARAF, BTG1, RSRP1, ATP6V0A1, JUNB, TRAV20, AP000769.1, SLC2A3, RASGRF2, ZNF354B, FBXO32, CARMIL1, TRBV15, ITPKB, SBDS, RGS12, IRS2, ZBTB20, SAMD8, PARP8, ADAMTS7P1, CCNL1,
DACH1, RGCC, RGPD6, KLF7, MYLIP, NR4A3, SMAD3, JMY, HLA-C, TPCN1, NKD1, JAML, GARRE1, NDFIP1, ABCA5, GADD45B, ARHGAP32, CREBRF, IL21R, CDHR1, ZFP36L1, SNX9, BTG2, RGS1, GSTO2,
ZC3H6, PTK2, TRAV3, KDM6B, CYLD, TTC39B, CD40LG, TOX2, TNFAIP3, TMEM198B, TRABD2A, MALT1, GPCPD1, SMARCA2, CD96, PNRC1, ZNF791, PLK3, SMAD7, MEAK7, SIRPG, RAB30, SCARB2, CCR12P, TCP11L2,
SERPINE2, BACH2, DISC1, FYN, LY9, CLK1, GPRASP1, TRAV12-3, SSTR3, EPHX2, CLK4, RAPGEF6, YPEL2, TRBV12-3, YPEL5, JMJD1C, ABLIM1, WHAMMP2, AOAH, ATF7IP2, RP11-437B10.1, MLLT6, SCML1, IRF4, TSPYL1,
IRF9, FOSB, CDK5R1, CACHD1, ZFP36, MXI1, ZNF862, PHF1, KIAA1671, ZDBF2, NR4A1, PTPRJ, SH3RF3, OXNAD1, NFKBIA, EPC1, ELK3, GRAPL, STK17A, CDR1, HLA-B, RBM38, MAN1C1, SCML4, TBC1D4,
GBP2, IRAK2, RETREG1, CCDC85C, SIRAL2, CD6, CAMSAP2, CAMK1D, TRAV13-1, SATB1, TOB1, ABCG1, CUBN, PLXDC1, PTCH1, MAML2, SPOCK2, CEMIP2, TNFRSF14, BICDL1, TC2N, TPRG1, ITPRIP, CHMP7, KLF9,
CBX7, SYNE1, PER1, MAML3, KLF10, SYS1, SARDH, ZNF154, MLXIP, CPEB2, FZD3, ZNF831, SYTL2, TRAV8-2, TSPAN14, DZIP3, PDK1, PELI1, MSL3, CCR4, BTN3A1, SELENON, BTLA, SKIL, TGFBR2

Down-regulated or lower (250):
GSTP1, PSAP, PGD, HK2, YBX1, GCLM, SLFN13, BAZ1B, SKAP2, MAP1A, ANXA1, BAHCC1, MED12L, TFDP1, CENPU, APOBEC3C, PA2G4, RTKN2, MFHAS1, NHERF1, MCM3, IQGAP3, SORT1, SLC43A3, PCNA,
SKA3, NME2, PSMC3, SMAD5, BRCA1, AC013461.1, HJURP, ZNF367, CEP128, RDH10, CBX5, SCN9A, NUDC, STMN1, ORC1, MCM8, MELK, GNA15, SMC2, POLQ, MYC, OSBPL5, YWHAE, ATAD2, CIP2A,
SMPD3, HELLS, HMGN5, MYB, DTL, GAB2, GSR, CDK2, H2AC16, PIM1, CDT1, DYNC2I2, WDR76, DHCR24, NRROS, SH3BP5, RUFY3, NUCKS1, PRPS2, CDCA7, YWHAG, RRM1, ASPM, MCM6, FADS1,
H2BC14, TALDO1, MCM2, SHMT2, CDC6, TLR7, GUCY1A1, CTNNAL1, CEP70, BLM, INCENP, CDC25B, AEBP1, BRI3BP, CORO1C, SEPTIN11, CCDC34, TPI1, CENPE, TOP2A, H3C4, JCHAIN, GINS2, PDGFRB, POLD1,
H2AC12, PAICS, HSPD1, GTF3A, NSD2, POLA2, IL32, TUBB, YBX3, SOCS2, FANCI, SLC1A4, MIF, CHAF1A, ETS2, MDFIC, GALNT2, RAPGEF5, CLSPN, ADA, TYMS, CISH, PHF19, FEN1, TTF1,
EXO1, SLC1A5, MAPKAPK3, PRPF19, DTX1, UNG, ZWINT, GLO1, PIEZO1, H3C2, KIF11, RAG2, PTGDR2, E2F7, SH3TC1, BUB1B, WDR62, H3C3, CCDC86, H3C11, GAS7, DPP4, RANBP1, TIMELESS, UCK2,
ATAD5, SLC7A1, TICRR, DYNLL1, EIF4EBP2, CKAP5, RGS18, LRRC59, DUT, RECQL4, KIF15, TPX2, PRR11, ALDOA, FADS2, MCM10, LRRCC1, CD99, PSMB3, CENPF, H2AC13, TRGC2, GAPDH, H2AX, NOTCH3,
SCD, CCT6A, AHCY, SPAG5, PLK4, E2F1, H2BC9, SUPT16H, S100A11, TUBG1, BUB1, HSP90AA1, SPN, MKI67, PPM1G, POLA1, TFDP2, MCM5, TRDC, LDLR, HNRNPAB, DNMT1, UHRF1, NUP62, TUBA1B,
PPP1CA, H1-5, POLE, SLC43A2, BRCA2, CCDC88A, KIFC1, WDHD1, DENND10, DHFR, FDFT1, ADGRG1, DBI, MTHFD1, MCM4, ZWILCH, CDK6, RBBP8, DHCR7, FOXM1, KIF4A, UBASH3B, LMNB1, YWHAH, CCT7,
MAL, VCAN, NCAPG2, MYBL2, RCSD1, NT5DC2, TRGC1, CDK4, ZNF286A, H2BC12, RAB11FIP1, E2F2, STIP1, NOTCH1, DNAJC9, SLFN11, DIAPH3, MCM7, WARS1, SSRP1, MYBL1, ARHGAP11A, CIT, ENO1, RCC2

Gene set: Thymus Generates Γδ Lin28B-Dependent GSE128163 3
Study: GSE128163
